Organism: Homo sapiens
Source: Enrichr library LINCS L1000 Chem Pert
Set type: genes differentially expressed after treatment with a drug or compound
Resource: https://clue.io/

Up-regulated or higher (198):
A2M ABAT ABLIM1 ACKR3 ACTG2 ADIRF AHNAK2 ANXA4 ANXA9 APOD ASPN ATF3 ATP1A2 BBS1 BCL6 BEX1 BST2 C1R C1RL C1S C3 CAP2 CAPN1 CASP1 CBLB
CCN3 CD14 CD200 CFB CFD CHI3L1 CLU COL14A1 COL21A1 CP CPQ CRYAB CXCR4 DCN DDR1 DDX60 DECR1 DHRS1 DMAC2L DNAJB2 EFNA1 EFS EIF1AY EPHA3 FAXDC2
FEZ1 FKBP1B FOXO4 FRZB GAS1 GATA6 GBP2 GJA1 GPC4 GPM6B GPNMB GRB14 GSDMB GSN GSTA4 GSTM3 H1-2 H2AC6 H2BC5 HBP1 HCFC1R1 HLA-DRA HLA-E IFI27 IFI35
IFI6 IGF1 IQCK IRF9 ISG15 ISYNA1 JUN KRT23 LAMP2 LAPTM4A LCN2 LIMK2 LMOD1 LXN MAF MAGED2 MAGI2 MATN2 MEF2C MEIS1 METRN MFAP3L MFAP5 MINDY1 MN1
MTSS1 MVP MXI1 MXRA5 MYLK NAT1 NCK2 NDRG2 NEU1 NFIL3 NFKBIA NME5 NUPR1 OBSL1 OGN OLFM4 OPTN ORAI3 OSBPL9 OSR2 PAPSS2 PBXIP1 PCP4 PDCD4 PDGFD
PEG3 PIK3R1 PIR PLAAT4 PLEKHB1 PLP1 PPIC PRDX2 PROM1 PRSS23 PRUNE2 PTN PYCARD QPRT RABGAP1L RARRES1 RARRES2 RBP1 REEP1 RETREG1 RGS1 RHOQ RNF103 RPL31 SAT1
SCGB1D2 SCGB2A1 SCRG1 SCUBE2 SELENOP SEMA3B SERPINA3 SERPINA5 SERPINB9 SERPINF1 SFRP4 SH3BGRL SLC27A6 SLC2A10 SLC35E3 SLC6A8 SNAI2 SOD2 SOX2 SOX4 SPAG4 SPG11 SPON2 SSPN ST6GAL1
ST6GALNAC2 STK38 STON1 SULF1 SULT1A1 TM7SF2 TMEM59 TNFSF10 TNNC1 TNNT1 TP53TG1 TPD52L1 TPP1 TRIM22 TRPS1 TSPAN31 TTC39A TUBB2B VAV3 VTCN1 WFDC1 WIPI1 YPEL5

Down-regulated or lower (164):
DKK1, HES1, RACGAP1, ARHGDIA, CENPU, TUBB4B, SEH1L, TUBB, LIG1, HBEGF, RRS1, SFRP1, MAD2L1, DUSP4, EXO1, TRA2B, PBK, MCM7, SHCBP1, DLGAP5, SRSF3, AQP3, MYBL1, CCNF, MAFF,
COL4A2, PAICS, CDC20, HSPH1, CCND1, ASF1B, FABP5, UBE2S, YKT6, NRGN, LMNB1, FOXM1, CDK2, EPHA2, BASP1, CKS1B, SRM, PMAIP1, CCNE2, SLC20A1, HSPA8, BIRC5, PLAUR, PNP, PHLDA1,
ITGB5, NETO2, ANP32E, BRCA1, NEK2, KCNN4, KIF18B, CHST2, FEN1, AMD1, CD24, KIF14, NET1, TM4SF1, STX1A, MCM5, IGFBP3, HSP90AA1, CEMIP2, GTSE1, SNRPB, TSPAN5, ALDH1A3, H2AZ1, HMGB1,
RFWD3, TACC3, COL6A1, DTL, DLC1, SPRY4, FN1, CDC45, MELK, RANBP1, RFC3, ENO1, MCM4, ENC1, EIF4E, GINS2, UCK2, KIF20A, APOBEC3B, RAD51, BOP1, ZWINT, FCN1, CDCA3, MYO10,
ACOT7, GPRC5A, LTF, ETV1, DUSP5, SYNCRIP, LMNB2, CDK1, MCM10, CENPF, AURKB, TMPO, TPX2, NCAPG, GAL, CCNA2, TLR4, BAZ1A, CENPE, DCBLD2, GLS, SPTAN1, CDC6, PFKP, POPDC3,
ETV5, RRM2, IER3, MKI67, LIF, TRIP13, HMGA2, SRSF7, HMGA1, AURKA, HMGB2, ETV4, CDC25A, UAP1, HJURP, CEP55, TOP2A, UBE2C, MALL, POLR1G, RFC2, MYBL2, ASPM, TYMS, EFHD2,
PGC, DUSP6, MTHFD2, S100A2, CENPA, FOSL1, CIT, NEIL3, PHLDA2, FSCN1, CDCA8, MICAL2, EIF4EBP1, SPRY2

Gene list: LJP005 A375 24H-TGX-221-0.37
